Gene list: AC-33-YJ09_10uM
Species: Homo sapiens
Database: Harmonizome dataset NIBR DRUG-seq U2OS MoA Box Gene Expression Profiles
Description: Dose=10uM, 9-Methoxy-2-[2-methoxyethyl(methyl)amino]-6,7-dihydropyrimido[6,1-a]isoquinolin-4-one, Inhibitors of Signal Transduction Pathways;MAPKAP-K2 (MK2) Inhibitors targeting MAPKAPK2 (Novartis, 11290018)
Link: https://pubchem.ncbi.nlm.nih.gov/compound/11290018
Set type: drug perturbation
Association: gene-drug perturbation associations by differential expression of gene following drug perturbation
Measurement: gene expression by RNA-seq

Increased expression (156):
TMSB10, RPS17, RPL36, RPL37, RPLP1, RPLP2, RPS15, POLR2L, UQCRQ, UBA52, C19orf33, COX6B1, FAU, RPS21, RPS16, RPS29, RPS19, RPL35, UQCR10, RPL28, NDUFA3, RPS5, RPL18A, RPL34, PFDN5,
ZNHIT1, RPL13A, RPS10, RPS11, C12orf57, RPS12, RPS27, RPL18, ELOB, PHPT1, RPS27A, RPS9, NAA38, VPS28, MRPL52, LAMTOR4, RPL27A, ATP5MF, RPL31, RPL26, NDUFA11, RPL38, ROMO1, TMEM258, UBC,
CST3, LSM7, ATP5F1E, UQCR11, RPS24, RPS3, TMEM256, COX5B, ATP5MC1, MYL12B, NDUFA2, RPS26, PSMB1, RNF181, SSR4, SERF2, DDTL, MRPL51, CHURC1-FNTB, NDUFC2, RPL39, NME1, S100A6, ATP6V0B, POLR2G,
MT1E, S100A9, NDUFB11, GSTP1, RPL19, CD63, SNRPD2, MZT2B, RPS23, RPL37A, RPL15, SF3B5, NDUFB4, CKS2, COX8A, MDH2, RSL24D1, PSMB3, CISD3, PSMB6, BOLA2B, FES, NDUFA9, UBB, MRPL41,
RPL6, NDUFB2, ZNRD2, RPL35A, NME1-NME2, RPL30, SELENOW, TIMP1, LAMTOR2, NDUFB9, PSME2, CENPX, UQCC2, RPL22, RPS28, BLOC1S1, PRDX4, RPS18, ATOX1, COX6C, GPX1, TMEM9, S100A2, MRPL40, RPL27,
ZNF90, STMN1, NDUFA13, NDUFV1, DMAC1, TOMM5, COX7C, ATP5IF1, BAG1, ATP5MG, PSMB7, RPL29, RPL8, GPR153, COX4I1, RPS7, PUF60, MRPL13, UBL5, ETFB, OXA1L, RPS13, MIEN1, MGST3, LAMTOR5,
CHCHD5, TMEM160, LAGE3, COXFA4L3, MTLN, EMC6

Decreased expression (71):
LRRC37B, NFKBIA, RXYLT1, RBPJ, HRNR, MYL6, CMTM3, USP21, ATXN2, UBAP2, RPL11, C1orf216, GOLGA4, AFG3L2, SPG21, FAM3C, COG5, FTO, PMEPA1, ALDH9A1, ZFHX3, TOR1B, KIF5B, KPNB1, MARCKSL1,
EIF3J, ATP6V0C, MTRF1L, VARS2, ZNF740, ACO1, GFM2, TARDBP, MMP2, IFNGR1, TLN1, STYXL1, DHX9, TUBB6, ACTN4, KRT81, PPM1G, UBL4A, ADAR, PKM, GTSE1, TM2D2, SURF6, SF3B6, PSMF1,
SLC29A1, ABCC5, MCAM, WTAP, ARF1, MYH9, UIMC1, YKT6, FLII, GNAI2, MAN2A1, RETREG2, DCAF7, BRD9, TM9SF3, BRD1, MTURN, NFE2L1, EPC2, PCSK7, SF3B4
